Set: CD300A
Species: Homo sapiens
Database: Harmonizome dataset LINCS L1000 CMAP CRISPR Knockout Consensus Signatures
Link: https://ncbi.nlm.nih.gov/gene/11314
Set type: gene perturbation
Association: gene-gene associations by differential expression of gene A following perturbation of gene B
Measurement: gene expression by L1000 assay

Increased expression (249):
S100A9, S100A8, KRT5, KRT14, S100A7, AQP3, KRT15, KRT13, TRIM29, TNFSF10, COG7, CSTA, KRT23, S100P, EIF5, KRT7, SPRR3, KRT6A, BAMBI, SERPINB2, LTF, CDKN1A, HSPB1, SLPI, GABRP,
TACSTD2, IFI27, ANXA1, BBOX1, HSPA1A, HTRA1, KRT17, IL1RN, KYNU, TM4SF1, PPP1R15A, KLK11, KLK10, RHCG, S100A2, PI3, CTSD, HMOX1, PITX3, HMGCS1, MVP, KRT16, PSCA, SPRR1B, ACTN1,
SLC2A5, KRT6B, SCGB2A2, ATF3, CLDN10, SCEL, DEFB1, STC2, RRAGD, CA12, PHLDA1, LCN2, PLK2, ECM1, GALNT14, WWC1, PDZK1IP1, FABP7, LYPD3, NEBL, SAT1, ID4, SERPINB1, CRYAB, GNAS,
SIK1, CX3CL1, SERPINB5, S100A12, MT1X, CAST, SPRR1A, MMP7, GPRC5A, SLC14A1, TNIP1, CRCT1, CAPG, RND3, TRIM16, RELB, OXTR, LOXL1, IL32, XPO7, FXYD3, SPRR2B, ALDH3B1, BAALC, PERP,
TFPI, SERPINB3, CXCL8, ABLIM1, FTH1, BPGM, ABAT, RGCC, ZYX, ADM, NPAS2, CRNN, GADD45A, ALDH8A1, FOSL2, CHAC1, DHRS2, JUNB, SLC2A10, CTSB, ZBED2, YPEL5, EGR1, KCNJ15, S100A14,
CRYBG1, PLAUR, SERPINB4, TGFA, MAFF, LY6D, DEPP1, COCH, SFN, BCL2A1, EPHA2, TNFAIP2, CRISP3, MAL, CXCL1, PROM1, RHOB, EYA2, PKP1, SLC6A14, MT1G, PPP1R3C, DRC9, H2AC6, ZNF91,
RCAN1, PODXL, SOX9, BCL3, ISG20, HSPH1, VCAM1, TNFRSF12A, CEACAM6, TIMM22, IRF1, ZMAT3, TNFRSF10B, NAB1, FABP5, TPM4, MSMO1, INAVA, CSRP2, SDC1, HSP90AA1, SLC15A2, SOD2, PRSS21, NEU1,
CLIC3, RALA, GBP2, TARBP1, PSMD4, CLU, CD59, IFRD1, TAP1, EMP1, RIPK2, INHBB, ASS1, MMP10, PNMA2, MSMB, NFKBIB, SQSTM1, IER5, ALOX5, ALOX5AP, INHBA, MT1H, TRIP6, HSPA2,
PMAIP1, TFDP2, DSG3, CDH2, TUBA4A, ARAP2, CLCA2, FMO1, MT1HL1, RNF167, SLC1A1, MT1F, GALNT1, CYB5R1, KL, CSRP1, UBE2L6, CCN2, DLK1, PRSS8, PFKFB3, DSP, RAPGEF2, FOXG1, HOMER1,
EPS8L2, TBC1D8, ZFP36, CHST15, GJA1, RUNX1, SCGB2A1, RRAD, KCNJ16, EPS8L1, DNAJB1, SLC2A1, EDN1, DNAJA1, CLTB, GARRE1, SGK1, AREG, ZIC1, PPL, P4HA2, AOC1, SCN3A, TIPARP

Decreased expression (249):
RPS4Y1, SPINK1, TFF3, CLCA1, PLK1, UGT2B17, TMSB15A, FIS1, RNASE1, CPB1, MGP, SLIT2, REG3A, PRDX2, PPA2, PLN, REG1A, PTGIS, COL4A5, PLA2G2A, UGT2B15, GOLGA8A, NTS, HERPUD1, SFRP1,
NELL2, IGF1, ENPP2, MYH11, ITPR3, BMP4, APOD, REG1B, SFRP4, ADH1B, OLFM4, CD209, TMEM106C, RAB40B, HOXC6, FGL2, CDCA4, ADO, GREM1, ATP8A1, PPP3CA, FOXF1, DCLK1, POLE2, ALDH1A1,
LSM5, LUC7L3, CFH, FASN, LUM, JCHAIN, HLA-DPA1, DCXR, AKR7A2, OIP5, COL14A1, CHN2, ACAT2, MICU2, GET1, MAOA, RPS6KA5, NR3C2, DEFA5, CDCA3, FABP1, GPA33, THYN1, SPC25, NVL,
KRT20, HADHA, PDGFRL, ANKRD10, NCAPD3, ZBTB20, PKP2, DEGS1, SLC29A1, ECI2, HMGB3, ADH1C, PDIA4, GCG, GRB14, ASPN, HYOU1, PTGER3, MSANTD2, SLC37A4, MAP2K6, TMT1A, RCAN2, TPSAB1, HOXB6,
MAF, CD36, BST2, CYP2B6, PAFAH1B1, SI, NPM3, MUC2, THAP12, COLEC12, KDM5D, LGR4, INSIG1, RGS5, FZD2, GUCA2A, CHP2, PROCR, DDHD2, RAMP1, CD320, P2RY14, ACSL5, SUCLG2, PMP22,
ISOC1, KLHDC2, LMO3, MDFIC, SPINK4, SEMA6A, CXCL14, SLC26A3, PTCH1, ID2, EIF1AY, NR5A2, HMGB2, HELLS, MDK, HMGB1, SLC26A2, TBX3, MKNK1, BTBD3, H2AX, LGR5, NUDT9, ZG16, C4BPA,
EDRF1, PDZRN3, CILP, CENPX, RUFY3, CCR2, ABCA8, SH3BGRL, UGT8, C7, ZNF589, DEFA6, SEPTIN10, HOXA11, PIMREG, DMBT1, SFTPB, PAXIP1, RPL10, GTSE1, FUBP1, GUSB, RTN1, ZNF532, DLGAP5,
PRKDC, LY6E, GSTT1, CBX3, ZBTB18, HNRNPR, KIF20A, GNAI1, AKR7A3, CNTNAP2, HEPH, PRKCZ, LPAR1, CRYBG3, TMEM14B, DHRS11, NANOG, FOXM1, LACTB2, TK1, CDC45, NCAM1, TMEM63A, SYT1, MFAP4,
ADAMDEC1, LGALS1, ACTL6A, DCPH1, CDKN1C, CDC25B, PLAT, ALDOC, CTSC, IMPA2, CDS1, CST3, FBXO5, IFT81, SEC24D, LTBP4, POSTN, AURKB, SDC2, NR4A2, FBXO21, MRPS28, ESPL1, MANSC1, TBCD,
CD302, SMTN, TGFBR3, INPP5A, PXMP2, DDX39A, JAM3, SCD5, PTPRN2, TBC1D12, NUSAP1, CCND2, OGN, SRSF7, FANCG, RBM3, CDH17, TWIST1, ATF1, NIPSNAP2, ARHGEF40, CACNA2D2, CAMKK2, ABHD3
